SCML1
Homo sapiens, Harmonizome dataset CM4AI KOLF21J CRISPRi Gene Perturbation Atlas

sex comb on midleg-like 1 (Drosophila).  (NCBI Entrez Gene Database, 6322)

Set type: gene perturbation
Association: gene-gene perturbation associations by differential expression of gene A following perturbation of gene B
Measurement: gene expression by RNA-seq

Increased expression (246):
PARP3, PDZD9, DUSP15, TMEM191B, TKTL1, EPHX4, C6orf58, SLC30A4, SSTR3, DIRAS3, TAL2, SP7, OR10A3, PNMA5, SLC6A3, ZNF503, WDR87, SCG2, KNG1, KLRK1, OR51A7, SPINK7, FGL2, DCAF4L1, UNC13C,
TCAF2, SLC39A4, CPLX3, ASGR2, OVCH1, GYS2, CHRNB3, FAM110D, FAM181B, PRR27, PRDM1, GPAT2, ARHGEF25, LGALS9, NAA11, BIRC3, TRPV6, TRPV5, GNAT3, TDRD9, RGPD3, F2, SOWAHB, COPZ2, NPIPA8,
MUC22, NR4A3, EPCIP, PROP1, DUSP9, RD3, TMIGD1, SPRR2A, SPRR2E, RSPH4A, LMNTD1, PAPOLB, ZNF441, IMPG1, GBP1, SQOR, TEX53, FAM240A, KIF1C-AS1, NOTCH2NLB, CALHM4, OR52P1, POU2AF2, ARMH2, DEFB131B,
SPACA9, LORICRIN, IMPG2, GATA1, ZBTB16, ARL5C, LY6S, PVRIG, FPR3, ZNF98, TAS2R5, CFHR3, TMPRSS11F, TMPRSS11A, HRH1, OLAH, MYH13, CSAG3, MS4A3, PCDHGC4, LGSN, GDF9, ZAR1L, VCX3B, PLB1,
KCNT1, SH3TC1, PGC, MYBPHL, PCDHGA4, FATE1, SIRPG, MAMLD1, GFI1B, SAMD5, FNDC8, FNDC9, C8G, ITGB8, VHLL, FBXO39, SCNN1B, OR8H1, CEACAM16, PDCD1LG2, OR1B1, CTSS, BTNL2, C11orf91, CDRT15L2,
DRD2, NUPR1, TRIM50, SHISA8, PSKH2, LMOD2, NPHS2, SPATA4, SULT2A1, WFDC6, UGT2B17, IL40, TAS2R50, IL1A, CLRN1, SFRP4, EPGN, PRTN3, CA5A, ZPLD1, LMX1B, C22orf31, SLC38A11, TMEM215, NLRP7,
CD226, MYBPC3, MNX1, TSSK1B, ZNF831, RIIAD1, GALNTL5, MZB1, ITGA8, TPH1, PODN, BPIFC, HTR4, CASQ1, ACSM4, TBC1D26, HIGD2B, SH2D1B, MYLK2, CHRM1, GPBAR1, MOBP, TRPM5, SERPINB3, PSMA8,
SERPINB5, ERVV-1, CCDC166, ERVV-2, CAPSL, ANKRD33, CASZ1, CACNA2D4, IGFBP3, ARF3, ZNF205, NDUFAF6, ZC2HC1C, UBXN2A, PLP2, OST4, MKRN1, PPP2R5D, ST3GAL4, THRAP3, NAPEPLD, CTTN, RAB34, CCT2, SRCAP,
HAUS5, KLK15, SYNGR2, BZW2, COLEC12, PRSS51, IRX3, LRIT3, POGLUT3, ADAT3, ARHGDIG, SPOCD1, MIA, ACTA1, LTC4S, FNDC1, ACKR3, FOXA3, ARL5A, MMS19, RABGAP1L, TRAF4, ADCY10, ARHGAP31, SCAND3,
SLC66A2, MOB4, RASAL2, RDM1, SACK1E, AGAP4, THEM4, OGFOD2, CPSF6, FASTKD2, RPS12, VEZF1, TRIB2, TRAF3, KIAA1586, NOC2L, KCTD1, MRTFA, DIP2B, SLC36A4, CHST15

Decreased expression (110):
RNASEL, CARD18, LIG4, ZNF471, STKLD1, DES, GP1BB, LRRC43, NLRC3, HES4, SLC16A6, NRGN, TMEM88, TMEM213, PADI3, RASSF9, GRIN2B, DISP2, ARSI, FUT1, HNF4A, ZNF597, GPR87, UBE2QL1, TMEM196,
PIRT, SPATS1, CFAP65, KCNA3, EOLA1, GABRD, TMEM179, BEAN1, DNAI2, OAS3, TFPI, SPMIP11, CRHR1, TEX12, OAT, CCDC121, ACHE, ARMC5, ZFAT, ARCN1, HIPK1, DDX41, STX17, SH2D5, ASH1L,
DKK3, ODAD3, GTF2H2C, UFD1, NKD2, MAN1A2, DNAL4, TRIL, KLHL32, UBP1, WWC1, RAB27B, VWA5B1, IL27RA, NPIPB2, SOS1, RAB28, C18orf32, POLR2A, TPGS2, P2RY1, NALCN, IL21R, FOXI3, ADAM32,
ZNF786, SLC35D1, NPSR1, SYCP3, GSTM2, EBPL, PIK3C2A, EPHA3, NOXA1, FKBP6, PHYH, SPICE1, ERCC6L2, CLBA1, RNFT1, HK1, TELO2, MED4, NAA35, RNASEK, RECQL, CCDC175, ACTR10, TAF3, ENAH,
CADPS, VANGL2, NAT14, CRAMP1, GON4L, PECR, YARS2, SMTN, FRA10AC1, GRIA4
